# LJP006 HT29 24H-GSK-1904529A-0.37

Organism: Homo sapiens
Source: Enrichr library LINCS L1000 Chem Pert
Set type: genes differentially expressed after treatment with a drug or compound
Resource: https://clue.io/

Up-regulated or higher (60):
ABHD4 ADAM12 ADRA2A AHR ANKRD36B ARL6IP5 ATP8B4 ATP9A AZU1 BNIP3L CD55 CEMIP2 CLDN3 CLEC11A COL11A1 CTSA CTSG DDX3Y DYNLT3 EFNA1 EIF1AY ERBB3 FCGBP FN1 FOXO4
GLS GNAS GSN GUSBP3 IDS IFI27 IFITM1 INPP4B IRS2 KDM5D LGALS3 LMCD1 LY75 MAF MLPH MVP MYO6 NT5E OPN3 OPTN P4HTM PDGFA PLAGL1 PLCB4 PROM1
RAB11FIP1 RPL38 RPS11 RPS4Y1 RRAS2 SLC44A4 TACSTD2 TUBA1A VAT1 VIM

Down-regulated or lower (39):
LBR, NME1, PLN, SMC1A, PLK1, CLC, SULF1, ATF5, KANK1, POSTN, CDC42, ODC1, CAV1, PPP1R3C, CPE, EFEMP1, FAM107A, XIST, NIBAN1, CDC6, IGL, OIP5, GUCY1B1, S100A8, FAH,
PCP4, HLA-DQB1, HLA-DQA1, PDLIM3, MCM10, CSRP2, CCNA2, MYLK, BIRC5, HLA-DPA1, GUSBP11, CHN1, ID1, IL13RA2
